tenoxicam-4182
Homo sapiens, Harmonizome dataset CMAP Signatures of Differentially Expressed Genes for Small Molecules

Set type: small molecule perturbation
Association: gene-small molecule associations by differential expression of gene following small molecule perturbation
Measurement: gene expression by microarray

Increased expression (99):
- AQP6 (aquaporin 6)
- SLC14A2 (solute carrier family 14 member 2)
- PODNL1 (podocan like 1)
- GP2 (glycoprotein 2)
- SOX21 (SRY-box transcription factor 21)
- KLF6 (KLF transcription factor 6)
- WIPF1 (WAS/WASL interacting protein family member 1)
- ANKRD2 (ankyrin repeat domain 2)
- MMRN2 (multimerin 2)
- PCDH17 (protocadherin 17)
- LCOR (ligand dependent nuclear receptor corepressor)
- SNRK (SNF related kinase)
- CASP4 (caspase 4)
- SLC19A1 (solute carrier family 19 member 1)
- ADGRG1 (adhesion G protein-coupled receptor G1)
- HLA-DOB (major histocompatibility complex, class II, DO beta)
- BRF1 (BRF1 general transcription factor IIIB subunit)
- PTPN7 (protein tyrosine phosphatase non-receptor type 7)
- OR10J1 (olfactory receptor family 10 subfamily J member 1)
- KCNMA1 (potassium calcium-activated channel subfamily M alpha 1)
- MBD2 (methyl-CpG binding domain protein 2)
- KRT38 (keratin 38)
- LRRC37BP1 (leucine rich repeat containing 37B pseudogene 1)
- ITGB3 (integrin subunit beta 3)
- LGALS13 (galectin 13)
- TRIP6 (thyroid hormone receptor interactor 6)
- KCNQ2 (potassium voltage-gated channel subfamily Q member 2)
- SLC44A1 (solute carrier family 44 member 1)
- DCT (dopachrome tautomerase)
- ZER1 (zyg-11 related cell cycle regulator)
- ZZEF1 (zinc finger ZZ-type and EF-hand domain containing 1)
- KCNJ13 (potassium inwardly rectifying channel subfamily J member 13)
- DMPK (DM1 protein kinase)
- NR6A1 (nuclear receptor subfamily 6 group A member 1)
- LINC00260 (long independently transcribed non-coding RNA 260)
- ZNF79 (zinc finger protein 79)
- CD200 (CD200 molecule)
- PAPPA2 (pappalysin 2)
- ADAM29 (ADAM metallopeptidase domain 29)
- KRT15 (keratin 15)
- ACACB (acetyl-CoA carboxylase beta)
- BHMT (betaine--homocysteine S-methyltransferase)
- VAV2 (vav guanine nucleotide exchange factor 2)
- KIR2DS1 (killer cell immunoglobulin like receptor, two Ig domains and short cytoplasmic tail 1)
- SPN (sialophorin)
- TDO2 (tryptophan 2,3-dioxygenase)
- TDRD12 (tudor domain containing 12)
- ARAP1 (ArfGAP with RhoGAP domain, ankyrin repeat and PH domain 1)
- POU6F2 (POU class 6 homeobox 2)
- ADGRE3 (adhesion G protein-coupled receptor E3)
- BRSK2 (BR serine/threonine kinase 2)
- CACNA1I (calcium voltage-gated channel subunit alpha1 I)
- SGCD (sarcoglycan delta)
- WHRN (whirlin)
- TRIM10 (tripartite motif containing 10)
- PCDHB1 (protocadherin beta 1)
- LRRC31 (leucine rich repeat containing 31)
- LOC79999
- F13A1 (coagulation factor XIII A chain)
- STIM1 (stromal interaction molecule 1)
- PTGDS (prostaglandin D2 synthase)
- SRCAP (Snf2 related CREBBP activator protein)
- ZMIZ2 (zinc finger MIZ-type containing 2)
- ATP2A3 (ATPase sarcoplasmic/endoplasmic reticulum Ca2+ transporting 3)
- MIER2 (MIER family member 2)
- PTCRA (pre T cell antigen receptor alpha)
- LIMCH1 (LIM and calponin homology domains 1)
- CTSZ (cathepsin Z)
- HAVCR1 (hepatitis A virus cellular receptor 1)
- LILRB2 (leukocyte immunoglobulin like receptor B2)
- OMD (osteomodulin)
- TYRO3 (TYRO3 protein tyrosine kinase)
- IL17RA (interleukin 17 receptor A)
- KMT2A (lysine methyltransferase 2A)
- CFDP1 (chromatin remodeling protein CFDP1)
- DCHS2 (dachsous cadherin-related 2)
- TESPA1 (thymocyte expressed, positive selection associated 1)
- DEPP1 (DEPP autophagy regulator 1)
- AMBP (alpha-1-microglobulin/bikunin precursor)
- OR52A1 (olfactory receptor family 52 subfamily A member 1)
- SLC35G2 (solute carrier family 35 member G2)
- IL2RA (interleukin 2 receptor subunit alpha)
- TTC39A (tetratricopeptide repeat domain 39A)
- LMO3 (LIM domain only 3)
- EFR3B (EFR3 homolog B)
- HIVEP3 (HIVEP zinc finger 3)
- CHST1 (carbohydrate sulfotransferase 1)
- CSF1 (colony stimulating factor 1)
- JAM3 (junctional adhesion molecule 3)
- DIRAS3 (DIRAS family GTPase 3)
- GGT1 (gamma-glutamyltransferase 1)
- TBX6 (T-box transcription factor 6)
- CD5 (CD5 molecule)
- MC5R (melanocortin 5 receptor)
- PER1 (period circadian regulator 1)
- PRB3 (proline rich protein BstNI subfamily 3)
- SLC10A1 (solute carrier family 10 member 1)
- TRH (thyrotropin releasing hormone)
- ELP6 (elongator acetyltransferase complex subunit 6)

Decreased expression (100):
NPY6RP, TMCC2, CRLF1, KDM5C, FGL1, OVOL1, TSC22D4, TRAIP, RPS4Y1, SLC66A1, GSPT2, DNAH17, NYNRIN, AP1S1, KCNQ3, PLAC4, SMPD2, PLSCR4, INKA2, SPINK4, LOC729164, ACADS, FBXO4, CDKN2D, GFI1,
PLEKHA6, SNCAIP, CD8A, FBXL7, IVL, PLXNB3, ECM1, FSTL1, C3, KIAA0319L, TBKBP1, KCNN1, HAMP, EHMT1, SPOCK2, SDC3, INPP5J, HOXA4, FAM76A, SNAPC2, MXRA8, CBL, RASIP1, TAF7L, ARHGEF28,
HDAC11, EPX, C10orf95, ZNF134, SMARCD3, HSPB6, GPR143, PDE6C, CTSO, LY6G6C, CDON, FRMD1, EIF5A2, POM121, SAA4, KLRG1, RND1, AIRE, ANXA2P3, ZNF428, HAAO, SGK2, DLK2, LIME1, VASH1,
RELB, CUEDC1, ARC, ONECUT2, VN1R1, DNAI7, CHRNB1, HERC3, SLC16A4, CYP26A1, CYP17A1, CPB2, BIRC7, KHDRBS3, PDE12, CBX8, NNAT, SCN10A, DYRK3, SLC9A5, RAB30, STMN3, KRT75, DOCK3, SLCO2A1
